# LJP006 HEPG2 24H-KIN001-043-1.11

Organism: Homo sapiens
Source: Enrichr library LINCS L1000 Chem Pert
Set type: genes differentially expressed after treatment with a drug or compound
Resource: https://clue.io/

Up-regulated or higher (64):
KRT18, DNAJC12, TSKU, CEMIP2, ALDH1A1, S100A9, AKR1C2, CAST, NQO1, DNAJA3, UPK1B, ALDH3A1, UGDH, EGFR, CAPN2, TXNRD1, EPCAM, ASAH1, TM4SF1, ME1, STC2, PIR, MTCL1, NTRK2, G6PD,
RGS10, AKR1C3, SLC38A6, KYNU, MNAT1, AKR1B10, LIMA1, RAP1GAP, TRIM16, ASPH, GLA, SIX1, TRIM2, ABCC1, ADIRF, VDAC1, GCLM, MSX1, GCLC, AKR1B1, KRT23, HSPA4L, MECOM, MXRA7, GULP1,
CD44, SQSTM1, VAT1, HTATIP2, AKR1C1, RAB38, PFN2, CYP1B1, KRT7, S100A7, TACC2, FAH, PLA1A, TALDO1

Down-regulated or lower (68):
- P3H2 (prolyl 3-hydroxylase 2)
- SPARC (secreted protein acidic and cysteine rich)
- ID4 (inhibitor of DNA binding 4)
- FABP7 (fatty acid binding protein 7)
- TNFSF10 (TNF superfamily member 10)
- GINS2 (GINS complex subunit 2)
- SEMA3C (semaphorin 3C)
- IGL (immunoglobulin lambda locus)
- TLE4 (TLE family member 4, transcriptional corepressor)
- AMIGO2 (adhesion molecule with Ig like domain 2)
- NPTX2 (neuronal pentraxin 2)
- COL6A3 (collagen type VI alpha 3 chain)
- ACTC1 (actin alpha cardiac muscle 1)
- HBB (hemoglobin subunit beta)
- KCNJ15 (potassium inwardly rectifying channel subfamily J member 15)
- SDC2 (syndecan 2)
- CX3CR1 (C-X3-C motif chemokine receptor 1)
- COL5A2 (collagen type V alpha 2 chain)
- TFF3 (trefoil factor 3)
- ABCA1 (ATP binding cassette subfamily A member 1)
- ERBB2 (erb-b2 receptor tyrosine kinase 2)
- CD24 (CD24 molecule)
- DPYSL3 (dihydropyrimidinase like 3)
- COL1A2 (collagen type I alpha 2 chain)
- PLBD1 (phospholipase B domain containing 1)
- DMD (dystrophin)
- FOLR1 (folate receptor alpha)
- NELL2 (neural EGFL like 2)
- FSTL1 (follistatin like 1)
- MAP4K4 (mitogen-activated protein kinase kinase kinase kinase 4)
- MYLK (myosin light chain kinase)
- IGFBP5 (insulin like growth factor binding protein 5)
- AFP (alpha fetoprotein)
- FBN1 (fibrillin 1)
- STMN1 (stathmin 1)
- CEBPA (CCAAT enhancer binding protein alpha)
- SULF1 (sulfatase 1)
- BNIP3L (BCL2 interacting protein 3 like)
- MARCKSL1 (MARCKS like 1)
- MATN2 (matrilin 2)
- DKK3 (dickkopf Wnt signaling pathway inhibitor 3)
- COL3A1 (collagen type III alpha 1 chain)
- CADM1 (cell adhesion molecule 1)
- GDPD5 (glycerophosphodiester phosphodiesterase domain containing 5)
- TNFAIP6 (TNF alpha induced protein 6)
- FABP1 (fatty acid binding protein 1)
- SERPINA1 (serpin family A member 1)
- ADI1 (acireductone dioxygenase 1)
- TOX3 (TOX high mobility group box family member 3)
- IDO1 (indoleamine 2,3-dioxygenase 1)
- SRPX (sushi repeat containing protein X-linked)
- SELENBP1 (selenium binding protein 1)
- CRABP1 (cellular retinoic acid binding protein 1)
- REEP1 (receptor accessory protein 1)
- TNS3 (tensin 3)
- FCGBP (Fc gamma binding protein)
- PLP1 (proteolipid protein 1)
- AUTS2 (activator of transcription and developmental regulator AUTS2)
- FLRT2 (fibronectin leucine rich transmembrane protein 2)
- TUBB2A (tubulin beta 2A class IIa)
- COL1A1 (collagen type I alpha 1 chain)
- S100A4 (S100 calcium binding protein A4)
- LAP3 (leucine aminopeptidase 3)
- EIF5 (eukaryotic translation initiation factor 5)
- ABCC5 (ATP binding cassette subfamily C member 5)
- AURKB (aurora kinase B)
- PLCB4 (phospholipase C beta 4)
- BASP1 (brain abundant membrane attached signal protein 1)
